Organism: Homo sapiens
Source: CM4AI KOLF21J CRISPRi Gene Perturbation Atlas, Harmonizome

Up-regulated genes (260):
ABCC2, ABCG8, ACOT1, ACP1, ACTA1, ADAM33, ADAM7, ADAMTS9, ADGRA1, ADGRD1, ADRB1, AKNAD1, ALAS2, ALOX5AP, ALPK2, ALX1, AMN, ANGPTL8, AOC2, APOBEC3G, ARSA, ASCL5, ASTL, ATP5F1B, BFSP2,
BSND, C17orf107, C1QTNF6, C5orf46, CALML6, CBLIF, CBLN3, CCDC194, CCDC70, CCDC78, CCKBR, CCR9, CD52, CD53, CDADC1, CDH10, CFAP119, CFAP53, CHRD, CIBAR2, CIMIP2B, CLDN18, CLDN34, CLEC2A, CLUL1,
CMKLR1, CNTFR, CRABP1, CREB5, CSMD3, CST1, CTDNEP1, DACT3, DDI1, DLX6, DMP1, DMTN, DNAAF1, DNMT3L, DRD3, ELF4, EMCN, EMP1, ENO1, EPS8L1, ERG28, ETFB, EVPL, EXOC1L, EXOC3L1,
FAM3D, FBXO47, FFAR4, FGF17, FOXN4, FRMPD2, FZD9, GABRR2, GADL1, GDF6, GLRA3, GNAT2, GP1BB, GPR75-ASB3, GSC, GSG1, GSTK1, H2AP, HEY1, HHATL, HIGD1C, HORMAD2, HPR, HSD17B13, HSPA1L,
HTR1B, IER5L, IFIT2, IFITM10, IGSF22, IL12RB1, IL2RB, ISM2, ITLN2, KCNG2, KCNH4, KCNK18, KCNK5, KCNMB1, KCTD19, KDSR, LCT, LDHA, LMO1, LRRC24, LYPD5, MAB21L2, MAB21L3, MAEL, MAGEB3,
MAL, MALL, MARCOL, MDFIC2, MEIOB, MEX3B, MFAP5, MISP, MPL, MS4A12, MS4A4E, MS4A5, MSC, MUC20, MYH15, NANOS3, NCAN, NCF2, NCOA3, NDST4, NEK2, NFIX, NPPA, NR5A1, NRAP,
NRROS, NTS, NXPH3, NYX, OMD, OR52P1, OR56A1, OR9Q1, OSER1, OXCT2, PARP3, PCDH9, PCP2, PFN4, PLA1A, PLPP2, PPP1R14B, PRDM4, PRKAR2A, PRSS21, PSORS1C1, PTGER2, PTP4A1, PURA, PXN,
R3HDM4, RAB27B, RAB2B, RAB4B, RASAL2, REEP4, RENBP, RHCE, RIC1, RIPK4, RLBP1, ROBO4, RPS26, RRAD, RSPH1, RUFY4, S100A14, SERF1A, SH3RF2, SHROOM1, SHTN1, SKOR2, SLC15A1, SLC17A7, SLC23A3,
SLC52A1, SMIM35, SNX4, SOSTDC1, SPDYE6, SPINK6, SPINT4, SPMIP11, SPNS2, SPNS3, SPOCK2, SPX, STRC, SULT1A3, SV2C, TAOK3, TERF2IP, TEX11, TFAP2A, THPO, TIGD3, TIMM9, TIPARP, TMCO6, TMEM215,
TMEM229B, TMPRSS11A, TNFRSF11B, TOP1, TPTE, TROAP, TRPV6, TSHB, UBE2QL1, UBXN10, UCN, UGT1A8, UNC93A, USP46, UTS2, VN1R2, VSTM2A, WEE2, WNT16, WNT4, WNT8B, WT1, XG, XKR3, ZAN,
ZC3HC1, ZDHHC24, ZNF124, ZNF417, ZNF436, ZNF534, ZNF551, ZNF563, ZNF664, ZP2

Silenced gene: COX20
